Organism: Homo sapiens
Source: PTMsigDB
Category: sites that change under a drug in P100 assays

Proteins with sites that go up (86):
- NHSL3 (NHS like 3): S862 up
- ZNF318 (zinc finger protein 318): S1856 up
- DDX50 (DExD-box helicase 50): S41 up
- EIF3F (eukaryotic translation initiation factor 3 subunit F): S258 up
- NAA38 (N-alpha-acetyltransferase 38, NatC auxiliary subunit): S18 up
- PTK2 (protein tyrosine kinase 2): Y576 up
- CCNYL1 (cyclin Y like 1): S344 up
- CLK2 (CDC like kinase 2): S142 up
- USF2 (upstream transcription factor 2, c-fos interacting): S222 up
- TACC2 (transforming acidic coiled-coil containing protein 2): S2317 up
- PRP4K (pre-mRNA processing factor kinase PRP4K): Y849 up
- LMNB1 (lamin B1): T20 up
- NUCLEOLIN (nucleolin multifunctional protein): S67 up; T121 up
- RPL30 (ribosomal protein L30): S10 up
- NCOA5 (nuclear receptor coactivator 5): S126 up
- CLIP1 (CAP-Gly domain containing linker protein 1): S348 up
- EBAG9 (estrogen receptor binding site associated antigen 9): S36 up
- BYSL (bystin like): S98 up
- TRIP12 (thyroid hormone receptor interactor 12): S312 up
- COPB2 (coat protein complex I subunit beta 2): S859 up
- PHKA2 (phosphorylase kinase regulatory subunit alpha 2): S7 up
- PRRC2C (proline rich coiled-coil 2C): T2673 up
- HMGN5 (high mobility group nucleosome binding domain 5): T31 up
- MKI67 (marker of proliferation Ki-67): T401 up
- CDK3 (cyclin dependent kinase 3): Y15 up
- NCOR1 (nuclear receptor corepressor 1): S2184 up
- INPP5F (inositol polyphosphate-5-phosphatase F): S123 up
- UNC13D (unc-13 homolog D): S150 up
- AJM1 (apical junction component 1 homolog): S109 up
- HSPB6 (heat shock protein family B (small) member 6): S16 up
- DENR (density regulated re-initiation and release factor): S73 up
- ATG4C (autophagy related 4C cysteine peptidase): S451 up
- MAGED2 (MAGE family member D2): S206 up
- TPD52L2 (TPD52 like 2): S166 up
- CDK2 (cyclin dependent kinase 2): Y15 up
- C11orf58 (chromosome 11 open reading frame 58): S17 up
- SLK (STE20 like kinase): S189 up
- NUMB (NUMB endocytic adaptor protein): S438 up
- TBC1D10B (TBC1 domain family member 10B): T148 up
- LMNA (lamin A/C): S404 up
- NUP160 (nucleoporin 160): S1157 up
- RPLP1 (ribosomal protein lateral stalk subunit P1): S104 up
- DCAF1 (DDB1 and CUL4 associated factor 1): S1000 up
- BCLAF1 (BCL2 associated transcription factor 1): S268 up
- CASKIN2 (CASK interacting protein 2): S858 up
- SNIP1 (Smad nuclear interacting protein 1): S52 up
- RNPS1 (RNA binding protein with serine rich domain 1): S266 up
- CDC42BPB (CDC42 binding protein kinase beta): S1690 up
- H1-10 (H1.10 linker histone): S31 up
- CHAMP1 (chromosome alignment maintaining phosphoprotein 1): S386 up
- SLAIN2 (SLAIN family member 2): S366 up; S377 up
- NUMA1 (nuclear mitotic apparatus protein 1): S1225 up
- KAT7 (lysine acetyltransferase 7): T88 up
- MSL3 (MSL complex subunit 3): S400 up
- FLNA (filamin A): S1533 up
- CDC42EP1 (CDC42 effector protein 1): S121 up
- CAVIN1 (caveolae associated protein 1): S167 up
- MAP4 (microtubule associated protein 4): S806 up
- EHMT2 (euchromatic histone lysine methyltransferase 2): S289 up
- TCP11L1 (t-complex 11 like 1): S55 up
- PLEC (plectin): S21 up
- BAIAP2L1 (BAR/IMD domain containing adaptor protein 2 like 1): S261 up
- SH3GL1 (SH3 domain containing GRB2 like 1, endophilin A2): S288 up
- GSK3A (glycogen synthase kinase 3 alpha): Y279 up
- ILF3 (interleukin enhancer binding factor 3): S382 up
- LIMCH1 (LIM and calponin homology domains 1): S231 up
- ERC1 (ELKS/RAB6-interacting/CAST family member 1): S21 up
- PFKFB2 (6-phosphofructo-2-kinase/fructose-2,6-biphosphatase 2): S466 up
- NOLC1 (nucleolar and coiled-body phosphoprotein 1): S538 up
- KANK2 (KN motif and ankyrin repeat domains 2): T176 up
- WAPL (WAPL cohesin release factor): S77 up
- USF1 (upstream transcription factor 1): S186 up
- U2SURP (U2 snRNP associated SURP domain containing): S67 up
- PPP1R14B (protein phosphatase 1 regulatory inhibitor subunit 14B): T143 up
- ATAT1 (alpha tubulin acetyltransferase 1): S276 up
- RTKN (rhotekin): S106 up
- PNN (pinin, desmosome associated protein): S381 up
- HNRNPK (heterogeneous nuclear ribonucleoprotein K): S216 up; S284 up
- PDHA1 (pyruvate dehydrogenase E1 subunit alpha 1): S293 up
- SEPTIN7 (septin 7): T332 up; T426 up
- SLC39A11 (solute carrier family 39 member 11): S125 up
- PGM2L1 (phosphoglucomutase 2 like 1): S175 up
- PCYT1A (phosphate cytidylyltransferase 1A, choline): S347 up
- TOP2A (DNA topoisomerase II alpha): S1525 up
- CENPC (centromere protein C): T130 up
- ATRX (ATRX chromatin remodeler): S316 up

Proteins with sites that go down (55):
- ABI2 (abl interactor 2): S242 down
- AJUBA (ajuba LIM protein): S263 down
- ANKRD17 (ankyrin repeat domain 17): S1940 down
- BRIP1 (BRCA1 interacting DNA helicase 1): S206 down
- CASC3 (CASC3 exon junction complex subunit): S148 down
- CCAR2 (cell cycle and apoptosis regulator 2): S124 down
- CCDC9 (coiled-coil domain containing 9): T95 down
- CDC42EP4 (CDC42 effector protein 4): S292 down
- CDK12 (cyclin dependent kinase 12): S423 down
- CHAF1A (chromatin assembly factor 1 subunit A): T259 down
- CNOT12 (CCR4-NOT transcription complex subunit 12): S1024 down
- CSNK1E (casein kinase 1 epsilon): S323 down
- DBNL (drebrin like): T291 down
- DNTTIP2 (deoxynucleotidyltransferase terminal interacting protein 2): T61 down
- EML4 (EMAP like 4): S144 down
- GPATCH8 (G-patch domain containing 8): S1107 down
- H1-0 (H1.0 linker histone): T153 down
- HRC (histidine rich calcium binding protein): S221 down
- HSF1 (heat shock transcription factor 1): S363 down
- LASP1 (LIM and SH3 protein 1): T68 down
- LIG3 (DNA ligase 3): S210 down
- MAP3K2 (mitogen-activated protein kinase kinase kinase 2): S153 down
- MAST2 (microtubule associated serine/threonine kinase 2): S148 down
- MBD3 (methyl-CpG binding domain protein 3): S85 down
- MEPCE (methylphosphate capping enzyme): T213 down
- MTCL1 (microtubule crosslinking factor 1): S1730 down
- NOL7 (nucleolar protein 7): S133 down
- NPHP4 (nephrocystin 4): S142 down
- PDCD4 (programmed cell death 4): S76 down
- PDXDC1 (pyridoxal dependent decarboxylase domain containing 1): S652 down
- PLEKHA1 (pleckstrin homology domain containing A1): S308 down
- PPP1R35 (protein phosphatase 1 regulatory subunit 35): S52 down
- PSMA5 (proteasome 20S subunit alpha 5): T55 down
- RPL28 (ribosomal protein L28): S37 down
- RPS6KA3 (ribosomal protein S6 kinase A3): S715 down
- RSBN1 (round spermatid basic protein 1): S554 down
- S100A16 (S100 calcium binding protein A16): S27 down
- SERBP1 (SERPINE1 mRNA binding protein 1): S330 down
- SH2D3A (SH2 domain containing 3A): S147 down
- SH3BP4 (SH3 domain binding protein 4): S246 down
- SHROOM4 (shroom family member 4): S664 down
- SMARCA4 (SWI/SNF related BAF chromatin remodeling complex subunit ATPase 4): S1417 down
- SPECC1 (sperm antigen with calponin homology and coiled-coil domains 1): S55 down
- SRSF2 (serine and arginine rich splicing factor 2): T25 down
- TBC1D1 (TBC1 domain family member 1): S627 down
- TBX2 (T-box transcription factor 2): S653 down
- TERF2IP (TERF2 interacting protein): S203 down
- TOP2B (DNA topoisomerase II beta): S1581 down
- TRIM28 (tripartite motif containing 28): S757 down; S473 down
- TTN (titin): S33614 down
- UBAP2L (ubiquitin associated protein 2 like): S609 down
- UBR4 (ubiquitin protein ligase E3 component n-recognin 4): S625 down
- ULK1 (unc-51 like autophagy activating kinase 1): S556 down
- VASP (vasodilator stimulated phosphoprotein): S239 down
- VIM (vimentin): S459 down

Proteins with sites that go both ways (6):
- AHNAK (AHNAK nucleoprotein): S210 up; S5763 down
- TCOF1 (treacle ribosome biogenesis factor 1): S1378 down; S906 up
- LARP1 (La ribonucleoprotein 1, translational regulator): T785 up; S774 up; T788 down
- CEP170 (centrosomal protein 170): S359 down; S466 up
- SRRM1 (serine and arginine repetitive matrix 1): S638 down; S450 up
- SRRM2 (serine/arginine repetitive matrix 2): S295 up; S876 down; S1188 down; S1857 up

Signature: RGFP966
